Organism: Homo sapiens
Source: Harmonizome dataset LINCS L1000 CMAP CRISPR Knockout Consensus Signatures
Set type: gene perturbation
Association: gene-gene associations by differential expression of gene A following perturbation of gene B
Measurement: gene expression by L1000 assay

Increased expression (248):
KYNU, KRT15, TACSTD2, CEACAM6, IKBKE, AZGP1, FABP4, S100A8, MT1X, S100A9, MAGEA3, MET, MGP, TCN1, TFPI2, TGFBR2, PDGFC, PRR7, HPGD, MT1HL1, GOLT1B, HSPA1A, MT1H, MT1G, ALDH1A1,
TM4SF1, ALB, TMEM45A, PERP, KRT5, NT5E, ITGA6, ZHX2, CHIC2, MT1F, XIC, DDX21, SPRR2B, AKR1C1, TFPI, NEAT1, S100P, KRT6B, KANK1, ROBO1, CCNA2, GNG11, DNAJA3, CLEC2B, S100A12,
TPBG, MCL1, KIF2C, FGG, SPP1, H2BC5, UXT, RNF128, TFF3, DEFB4A, MAGEA12, LMO3, MFSD1, C4BPA, LYN, FGA, SERPINA1, CIAO3, P2RX5, UQCRH, RHOB, SLC30A1, MGLL, LEF1, CTSA,
SERPINB5, SFRP1, KRT23, DOCK9, MT1E, ABLIM1, DCBLD2, KRT6A, NBPF10, NTRK2, PLOD2, SPRR3, TESC, APOH, IRS1, ISG20, CD59, ASXL2, SLC6A14, CXCL8, SMPDL3A, ATP6V1C1, IL6ST, SERPINB4, TBC1D4,
RAD23B, ZNF589, CFD, PAX5, UGCG, YME1L1, PCDH9, MT2A, LY96, TPRKB, NEDD4, TMEM106B, SERPINB2, NOTCH2, UGT2B28, RNFT1, GBE1, SWAP70, CD163, MOB4, ID1, CAV2, GSTA1, CD72, KAT6B,
SPINK1, AREG, IL7R, VTN, TSPYL2, ADI1, APOLD1, SLCO4A1, TRH, INHBB, AKR1C2, LONP2, TXNDC9, PMAIP1, COL6A3, PILRB, CD52, SLC35D1, CDC42EP3, GLRX, CANX, AKR1C3, EGR1, WAC, SEC62,
DUSP1, ABCC2, RND3, ZBTB35, PDK4, ASPH, ANKRD12, S100A7, CAMP, RHCG, PIGG, EPCAM, CHI3L1, OSBPL10, DYNLL1, H2BC12, TRIM44, PDZK1IP1, MMP7, ALCAM, EIF5B, MT1M, AKAP1, CLDN1, NEMP1,
HHEX, SPRR1A, ELL2, DNAJC1, SERPINB3, TM4SF4, BAG3, MYO1B, CYP4B1, ESR1, MPZL2, TNFRSF12A, ZMPSTE24, RRAGD, FEZ2, ANGPTL4, EMP1, SPTSSA, SS18, H2AC6, FGB, TSPAN13, EML4, CEBPB, ZFP36,
ARID4B, CCL2, DBN1, DCPH1, NSUN5P1, MCFD2, YAP1, TSPO, VEGFA, BTG1, SKAP2, RGS16, KMT5B, GAREM1, RTN4, PI3, ERGIC2, DUSP3, CD96, CD38, SLC3A2, NCOA3, ITPA, DKK1, EPS8,
F5, MTCL1, GRB14, SPRR1B, CNPY2, ATP6V0A4, GOLGA4, BCL2A1, BAZ1A, DEFA4, SLC19A2, LSM8, MRTFB, LYZ, BAZ2B, CREM, CEACAM5, GPX2, ABCB1, POR, NFATC4, MYCBP2, WSB1

Decreased expression (250):
IFITM1, SNAP25, KDM5D, RPS4Y1, ASS1, MEN1, FNBP1, STMN2, NPTX2, SPON1, EIF1AY, PRUNE2, LGALS1, CYP1B1, RPS6KA1, PBX3, ADD3, ACOT7, COL4A5, NFKBIE, GNAS, ACTA2, XPO7, CCND2, TMEM176B,
ENPP2, CD99, PUF60, DAPK1, ATXN1, PLA2G2A, NSG1, NPY, ABHD4, CDC42, GAS1, ADA, GNPTAB, GREB1, CDKN1B, L1CAM, SRC, FGL2, PIN1, SST, REEP1, CYBA, NEFH, CEBPA, CCNB1,
RTN1, SMCO4, TPM2, CALHM2, TCEAL2, PNMA8A, CHKB, GLO1, AFF1, FASN, STON1, DDX3Y, RTN2, DACH1, TRIM36, OLFML2A, IFITM2, GSDME, XPNPEP1, ENOPH1, VWA5A, SLC17A6, HSPA12A, CLIC5, EMX2,
RCBTB2, C14orf132, SLC48A1, GPR183, NAP1L3, BHLHE41, TSPAN15, GPX1, CHN2, KAZN, SUB1, PRPS1, C8orf33, MAPKAPK5, GAL, OLFML3, SETMAR, CX3CR1, H2AX, TUBB2A, CRELD2, ARMCX1, KIF1A, CDK19, LMCD1,
BEX4, PRUNE1, PENK, CHEK2, PSMD10, LGALS13, MLF1, FAR2, ITGA4, MAB21L2, IFITM3, SLC44A4, GALNT14, AGTPBP1, SUV39H1, NLRP2, RAB11FIP1, SLC26A3, PTP4A2, ARMCX2, TNNT1, CDH6, NLGN4X, DEGS1, PTHLH,
COX7A1, RCAN2, LGALS3, NID2, OLFM1, BPGM, PPP1CB, CALCA, TAGLN3, NUSAP1, CDC42SE1, EIF4E, ARID4A, AHR, LEFTY1, HSPA8, DOK5, PCNA, USP9Y, HSPA2, KLK6, LAMC1, SPINT2, RNF144A, GUCY1B1,
TBC1D12, TFDP2, NAGA, IVNS1ABP, RRAS, PEG3, TRAPPC3, AHCY, GATA2, TPM4, FNTA, TSPAN8, SASH3, TNFAIP3, PSIP1, OTULINL, TRIM8, DPYD, AP3M2, C1orf54, PRMT1, CRIP1, ALOX5AP, NAALAD2, FIS1,
RAB33A, ZFP36L2, LSAMP, MEG3, FAM30A, MEIS1, KCTD12, RUNX3, MPHOSPH9, SPARC, GAP43, PTGIS, VPS45, ACSL4, DNAJC6, FXYD6, GPX3, LAPTM5, DNAJC15, KLK8, XRCC6, SEMA4D, F8, LRRC49, COL4A6,
MYCL, SMYD3, TUSC3, LIMK2, PRKCA, DYNC2H1, TMEM176A, NEFM, TADA2A, RLN2, KLK11, PLEK, PNKP, FKBP9, PLAT, PINLYP, ITPK1, DSE, GRB7, SUPV3L1, ALDH6A1, ARMCX6, CNOT9, ANP32E, CDC42BPA,
ARG2, PSRC1, DHCR24, RUVBL1, FTO, MAP1A, PCK1, GNA15, ACACA, AMD1, LEPR, HMGCR, CRYBG3, CCDC92, SNRPB, TLR4, PAK1, ACOT9, PPP2R2B, AKR7A2, GABARAPL1, TMEM100, TAC1, IKZF1, SELPLG

Set: P3H1
prolyl 3-hydroxylase 1. This gene encodes an enzyme that is a member of the collagen prolyl hydroxylase family. These enzymes are localized to the endoplasmic reticulum and their activity is required for proper collagen synthesis and assembly. Mutations in this gene are associated with osteogenesis imperfecta type VIII. Three alternatively spliced transcript variants encoding different isoforms have been described. Other variants may exist, but their biological validity has not been determined. [provided by RefSeq, Aug 2011] (NCBI Entrez Gene Database, 64175)
Link: https://ncbi.nlm.nih.gov/gene/64175
